# LJP007 HA1E 24H-dasatinib-1.11

Organism: Homo sapiens
Source: Enrichr library LINCS L1000 Chem Pert
Set type: genes differentially expressed after treatment with a drug or compound
Resource: https://clue.io/

Up-regulated or higher (81):
AKR1C1, AKR1C2, AKR1C3, AKR7A2, APOL3, AQP3, ATP9A, BAD, BCL6, BEX3, BTG2, C1R, C1RL, CAMK2N1, CEBPD, CHI3L1, COBLL1, COL4A5, COL4A6, CTSK, CYP1B1, DHFR, DHRS3, DPP4, DPYD,
ECHDC2, ENO2, EPHX1, ETV1, FBLN1, GABRP, GBP2, GDF15, GNB5, GPC3, GSAP, HLA-DQA1, HLA-DQB1, HOXA5, HOXB2, HOXB6, HPGD, KIAA0753, KLHL21, KRT19, LITAF, MAOB, MAP3K5, MBOAT7, MBP,
MOXD1, MYO5C, NEBL, NR2F1, NR3C1, NR4A2, NUP210, OSR2, P4HTM, PAMR1, PEG3, PERP, PPL, PRDX2, RHOBTB3, ROBO1, RSRP1, SCPEP1, SFN, SFRP4, SH3BP5, SMAD3, SOD2, SULT1A1, SYNM,
TBC1D8, TGFBR3, TMT1A, VWA5A, YBX3, ZNF331

Down-regulated or lower (86):
- ACTR2 (actin related protein 2)
- ANPEP (alanyl aminopeptidase, membrane)
- BGN (biglycan)
- BZW2 (basic leucine zipper and W2 domains 2)
- C6orf62 (chromosome 6 open reading frame 62)
- CCT2 (chaperonin containing TCP1 subunit 2)
- CD200 (CD200 molecule)
- CD74 (CD74 molecule)
- CDV3 (CDV3 homolog)
- CEACAM6 (CEA cell adhesion molecule 6)
- COL1A1 (collagen type I alpha 1 chain)
- COL4A1 (collagen type IV alpha 1 chain)
- COL5A1 (collagen type V alpha 1 chain)
- COL6A1 (collagen type VI alpha 1 chain)
- EGLN3 (egl-9 family hypoxia inducible factor 3)
- EIF4G1 (eukaryotic translation initiation factor 4 gamma 1)
- EIF5A (eukaryotic translation initiation factor 5A)
- ELK3 (ETS transcription factor ELK3)
- ENPP2 (ectonucleotide pyrophosphatase/phosphodiesterase 2)
- EPHA3 (EPH receptor A3)
- FASN (fatty acid synthase)
- FOSL1 (FOS like 1, AP-1 transcription factor subunit)
- FSCN1 (fascin actin-bundling protein 1)
- GGH (gamma-glutamyl hydrolase)
- HBB (hemoglobin subunit beta)
- HLA-DQA1 (major histocompatibility complex, class II, DQ alpha 1)
- HLA-DRA (major histocompatibility complex, class II, DR alpha)
- HLA-DRB1 (major histocompatibility complex, class II, DR beta 1)
- HMGCS1 (3-hydroxy-3-methylglutaryl-CoA synthase 1)
- HSP90AA1 (heat shock protein 90 alpha family class A member 1)
- IER3 (immediate early response 3)
- IGFBP2 (insulin like growth factor binding protein 2)
- IGFBP3 (insulin like growth factor binding protein 3)
- IGKC (immunoglobulin kappa constant)
- IL1RAP (interleukin 1 receptor accessory protein)
- INHBA (inhibin subunit beta A)
- INSIG1 (insulin induced gene 1)
- LIMA1 (LIM domain and actin binding 1)
- LMCD1 (LIM and cysteine rich domains 1)
- MAGEA12 (MAGE family member A12)
- MAGEA3 (MAGE family member A3)
- MAP4K4 (mitogen-activated protein kinase kinase kinase kinase 4)
- MARCKS (myristoylated alanine rich protein kinase C substrate)
- MEF2C (myocyte enhancer factor 2C)
- MS4A1 (membrane spanning 4-domains A1)
- MSMO1 (methylsterol monooxygenase 1)
- OLFML2B (olfactomedin like 2B)
- OXSR1 (oxidative stress responsive kinase 1)
- PALLD (palladin, cytoskeletal associated protein)
- PDGFC (platelet derived growth factor C)
- PEA15 (proliferation and apoptosis adaptor protein 15)
- PECAM1 (platelet and endothelial cell adhesion molecule 1)
- PGK1 (phosphoglycerate kinase 1)
- PHB1 (prohibitin 1)
- PHLDA1 (pleckstrin homology like domain family A member 1)
- PLAT (plasminogen activator, tissue type)
- PLIN2 (perilipin 2)
- PLSCR3 (phospholipid scramblase 3)
- PODXL (podocalyxin like)
- POSTN (periostin)
- PPP2R3C (protein phosphatase 2 regulatory subunit B''gamma)
- PRDX4 (peroxiredoxin 4)
- PRSS23 (serine protease 23)
- PRSS3 (serine protease 3)
- PTPRZ1 (protein tyrosine phosphatase receptor type Z1)
- PYCR1 (pyrroline-5-carboxylate reductase 1)
- RHOB (ras homolog family member B)
- RNASE1 (ribonuclease A family member 1, pancreatic)
- SERPINE1 (serpin family E member 1)
- SHC1 (SHC adaptor protein 1)
- SLC75A1 (solute carrier family 75 member 1)
- SPARC (secreted protein acidic and cysteine rich)
- SPRR1A (small proline rich protein 1A)
- SPRR2B (small proline rich protein 2B)
- SQLE (squalene epoxidase)
- TAF1D (TATA-box binding protein associated factor, RNA polymerase I subunit D)
- TAGLN2 (transgelin 2)
- TIMP3 (TIMP metallopeptidase inhibitor 3)
- TPM1 (tropomyosin 1)
- TPM4 (tropomyosin 4)
- TUBB2A (tubulin beta 2A class IIa)
- UAP1 (UDP-N-acetylglucosamine pyrophosphorylase 1)
- VCAN (versican)
- VDAC1 (voltage dependent anion channel 1)
- XBP1 (X-box binding protein 1)
- ZYX (zyxin)
